GSE142210 3 V 7 PANOBINOSTAT HUMAN
Homo sapiens, Enrichr library RummaGEO DrugPerturbations 2025

Study: GSE142210
Set type: genes differentially expressed after treatment with a drug or compound
Resource: https://rummageo.com/

Up-regulated or higher (452):
CLCN4, UNC13B, MT1E, AGR2, RAP1GAP2, TMC4, MTARC1, PIP4K2C, TMEM86A, CNNM2, ITIH5, COCH, GDF11, CLVS2, SHISA7, NCEH1, C12orf56, CDIN1, EFNB2, GPHN, SMAP2, ACTG1, BAIAP2L1, VCL, SLC6A3,
SUPT5H, SCAMP5, CHRNB2, PCSK9, TARS3, SORL1, DDX43, SGPL1, DGAT2, CYTH3, OVOL2, SMIM10L2B, THSD4, CDCP1, ITGA6, KRT18, RHEBL1, LIPH, XKR7, GGCX, KIAA1958, STOX1, PRG2, TRPV2, FNDC1,
CTNNBIP1, SUSD4, TMEM185B, LDLRAD3, RFPL4A, EML2, FLT3, MMP16, MAP7D2, TP53TG3F, CR1L, SFTPA2, PRXL2A, MARCHF8, EMC1, IFT122, SLC7A3, WLS, CYSTM1, PCDH10, PCDH1, KIAA0319, PNMA5, NLRP9, HAP1,
ITPRIP, TFCP2L1, EMILIN3, PID1, TACR3, DAGLB, MALL, GABRB1, ADAP2, CCDC85A, BIRC7, LCOR, HAPLN3, ARHGEF5, OVOL1, ZNF518B, RNF128, ZFP92, PPP1R9A, ENPP1, ABAT, TMC7, CACHD1, PRSS16, APLP2,
ADAM33, SH3BGRL2, SLC9A7, NALF2, ANKRD27, TRIM15, DUSP12, EIF3K, FBXO27, KIDINS220, F2RL1, CRY1, ADNP2, RAB6B, PPP3CA, COBL, RAB3B, SLC35D4, SLC25A21, SLC27A2, ELOA, GLDC, CHRNA5, ZDHHC9, PCDHA12,
NLRP5, ZNF214, MICA, MYEF2, FXYD6-FXYD2, PARD6G, CEBPG, CDKN2C, AKR1E2, CCNYL1, NOMO3, CA8, PTGES, SYT12, GFPT2, TMEM170B, TMEM127, ZSWIM5, CPVL, KDM1B, IDS, NEBL, SKIDA1, ARMH4, PPARG,
LTBP1, SYP, MAPK13, EID2, GSTO2, CFAP95, ERMP1, SLC60A1, ADPRH, MLEC, EHD4, NCAN, TUBB2B, LRRC8B, NOMO2, SH2D3C, DNAJC6, PRKCH, KRT20, MAOA, SEMA4F, MFGE8, GM2A, ACTL6B, ASRGL1,
ALOX5, PPP1R16B, CCN2, ELAPOR2, PRSS12, CENPVL3, OOEP, MAPK15, EFL1, ULBP3, SEMA4G, IL17RD, NUP98, RCOR1, GPR137B, ALDOC, C19orf33, PWWP3B, SLC29A1, USP9X, SLC36A1, DKK1, SMAP1, TAFA4, GPC4,
GJB2, TPBG, CYP1B1, IFFO2, ATP7B, NPTN, TSPAN33, WNT1, AKAP12, SLC17A5, PPFIBP2, HABP4, CHST11, CNNM4, PODXL, PITRM1, EZR, PRAME, PDZD8, MTSS1, PDE3B, C1orf115, ZFYVE1, F11R, GALNT10,
STRBP, BCHE, PRKCZ, TSPYL2, PRR20G, ATP2B3, RPS16, DEPTOR, TLL2, DIRAS1, ZNF229, SLC12A6, STMN2, MYADM, CXCL1, ABLIM1, ATP1B1, TEX2, KHDRBS3, KCNK3, RGS9BP, ZBTB24, ITGA2, HSPA4L, SESN3,
EMX1, ULBP2, SNRPN, AQP3, PM20D1, ANKRD34B, RNF182, OGDHL, SYT7, SOWAHB, SPAG9, TMC5, RHPN2, DDAH1, SSTR1, DACT2, UCP1, CHRFAM7A, TMEM26, TENT5B, ZNF518A, RIMS3, MFSD6, FGFR2, DLX6,
MYO5B, MERTK, SYT17, TIMM50, ZNF185, SLC2A13, ZNF778, EPB41L5, NCAPG, FSTL5, FARP2, SERPINE1, FBL, PLCG2, LAMP5, PPL, POM121L2, CHDH, TTLL10, STUM, COL11A1, LRRC20, HAAO, SLC25A4, INPP5A,
JAM3, RIMS4, TTLL7, H1-0, MUC3B, GRB2, TDRD5, TMEM132E, LRRC1, PDGFB, PARD3, CPM, ULK2, TOR1B, CCDC68, ARHGAP29, SORBS1, ADRA2B, NAP1L3, HSPA12A, CHRNA3, BMP5, NES, ATP2A2, ENTREP1,
GPRC5A, AGO1, MORC4, ATP6V0A1, FYN, RETSAT, ZDHHC23, HOMER2, TCF24, PI4K2A, MED29, STX11, TIMM23B, RAB3D, TSPYL5, SLC4A8, DNAJC1, DHRS2, AIF1L, CXCL6, ESRP1, PSMC4, FOXO4, NGEF, SLC25A44,
EPHB1, EOMES, ENTREP2, ZFP36, SLITRK1, KIF20B, ZNF780B, RMC1, IER3, JAG1, ARFGEF3, C6orf89, KIF5C, SLC37A4, SORT1, ERICH5, FABP4, MAPK4, CRTAC1, MAN1C1, RLN2, CECR2, LAMC2, PABPC4, ENDOD1,
NOMO1, GDA, PDLIM1, TENT5C, OCA2, PIM2, SYT9, NT5E, TRPS1, ZNF280A, UBASH3B, ATP8A1, VAX1, HHEX, OXGR1, KCNN3, MAP9, EEPD1, NME5, FAM241A, ADRB2, PPME1, SPIRE1, POU3F1, MICB,
ALOX15, EGFL7, LGMN, SLC6A17, HEYL, ARL4C, ETV5, PPP2R2C, NPPB, PAF1, CDON, THSD1, KLHL14, FAM169A, HPCAL4, POLR3A, CNKSR3, AREL1, ART5, CTSV, DPYSL5, BRI3BP, SVIL, MYORG, OSBPL6,
DOCK4, SYT1, SOX17, MYPN, VSTM1, CLCN5, MAPRE2, PHKA1, BTRC, SIRT2, CD8A, SELENOV, ASB2, ELOVL3, DNAI3, PAPLN, NFE2L3, HPSE, RASGRP2, SEMA6C, CADM2, PPM1E, REEP1, PCP4L1, EFEMP1,
NR5A1, RAB11FIP1

Down-regulated or lower (1629):
TRIP6, UROD, SLC43A3, IPO5, TMEM268, CERK, DUSP12, ZNF740, EFNA1, KCTD10, PARVB, TPM1, TMEM240, THY1, RRAD, PFN1, NCS1, PRDX2, B4GALT3, SSRP1, IL7R, ALG12, TOMM34, TMEM243, KLHL42,
GBP4, FOSL2, THRA, ELAPOR1, CEP41, COX10, NCOA5, ROM1, SLC25A38, GANAB, LRRN2, MYC, HNRNPUL1, USF1, COG7, TSR1, FOXF2, TPM4, WNT5B, HLA-C, DEMA1, CDH11, AOPEP, MCM3AP, DIO2,
RCC1L, SERPINH1, EFS, COL3A1, NAXD, TRHDE, CPE, NSFL1C, NAAA, ZNF649, GSDMD, RBM5, HOMER3, ABHD4, KDM5D, NDUFB2, KCNN4, CLASP1, LYPD1, NEIL3, NPRL2, PDE1C, HS6ST3, RCBTB2, ID3,
ARGLU1, EVI2A, QTGAL, PLEKHA4, CD163L1, LGALS3BP, NTN4, RNASEH1, RNF24, MRPS11, TPI1, WNT5A, OPCML, TBC1D22A, CNOT1, TRPC4AP, NIPSNAP3A, LSM12, ALDH16A1, MRPL57, ATXN1L, OLR1, ALDH3A1, EDNRA, FBXO7,
HNRNPA3, PRNP, CALD1, PUF60, AFAP1L1, CYP4V2, XPO7, EARS2, ARSL, TMEM52B, SLC6A9, TBXAS1, JOSD1, SFXN1, ZBTB38, ZDHHC7, TRIM38, FLII, ING4, GLDN, SEMA3A, IRX1, FZD1, GSR, GTF2I,
APOL3, MAGED1, BRD8, RAB13, KLF12, NCSTN, PTPRA, PSG4, UCK1, AASS, AKAP6, TNKS, CCDC80, AKR1B15, PODNL1, KLHDC3, SP100, BID, ZNF746, TTLL12, GFER, OSGIN1, ZNF880, ATP10D, EGLN3,
WDR74, CLIP3, LLGL1, FOXL2NB, PSME3IP1, BRIX1, CTDNEP1, PEX39, CAMK2N1, LDOC1, NPPC, RARB, CYB561A3, COA7, SGSH, IFIH1, COMMD7, TOE1, SRSF5, COPZ2, FAM111A, CNTLN, WDR83OS, ZBTB2, BTN2A1,
UCHL1, SIRPA, PGLS, HSD3B7, SRSF7, C14orf132, DUS2, NAT10, GABRA2, GTPBP6, ZIC1, PRTFDC1, GPR39, THOC6, RPP25L, GORASP1, PCED1A, BTN3A1, CHTOP, NSUN4, RANGRF, ANKRD10, HPS4, GSAP, SLC20A1,
URM1, SMARCB1, MEPCE, GTF2IRD2B, SARM1, CASP4, SLC47A2, MTMR4, PDAP1, TUBB, RABEPK, EIF5AL1, PLPP2, ELOVL6, SIRT6, SMG9, TCTA, FIS1, ATP10A, HDGFL3, CTSF, VIPR2, TWIST1, EMP2, AK4,
ACSL5, STRA6, CAPN1, RGS3, RASSF1, PEX5, ZNF521, PLEKHA5, MROH8, UTP20, NFYC, SNAI2, ARFGAP2, TMEM223, PXMP2, SEMA4C, DHRS4, EMP3, ATP1A4, PTPN18, NYAP2, SLC1A1, PRR16, DMAC2, RHBDL2,
RUNX2, PLK1, IKBKE, CTDSP1, CYB561, PCIF1, CALB2, ECM1, GUCD1, TNFRSF11B, GBP1, NRP1, PHLDA1, C1R, B3GNT9, PGM5, DENND2B, THRB, TIMM13, LIX1L, BFSP1, MDK, HERC3, EMP1, MID1IP1,
TIMP2, CIAO3, BDNF, PHF11, ATXN7L3, BCKDHA, FOXP1, ZMYND11, SLC35A4, SORD, CRCP, SLC25A6, SNRPA1, SLC39A7, RPN2, FZD7, CCL26, GYG2, HJURP, APCDD1, PMP22, TRO, APH1A, TMPRSS4, PGAP3,
GPNMB, HMG20A, DCAKD, BTBD6, SERPINE2, DISC1, AREG, CRMP1, SNX18, LUC7L2, GINS3, UXT, RAB7B, ERMAP, HLA-B, RBMS3, ACTR8, TRAPPC2L, KDM3B, POLD2, POLR1D, DPH1, DUSP3, EFCC1, RNASEL,
GLT8D2, SMARCC1, PARP14, PSMG4, DPM3, CERS2, SEC31A, G0S2, B9D2, IQGAP2, OTUB1, WDR18, DNAJC22, F2R, ZNF428, DDA1, PFKL, SPHK2, COMMD4, KANK1, PLSCR1, TOM1, RABAC1, DHX58, NCBP3,
IFITM1, GMPPA, COL1A2, CLMP, KIF2C, ANXA2R, PELI2, METTL16, TRADD, DENND11, ERCC3, KLHL22, CLEC1B, EIF4A1, WDR55, SNU13, AURKA, RAB1B, RAB42, SYDE1, RAC2, SP140L, ZNF862, SCN3A, USP25,
EPHA5, ALPK1, SLC12A8, PRICKLE2, PBX2, BTN3A3, MRPS26, DDX17, PYGO1, TUSC3, SEC13, ANKIB1, GPX8, PARP4, TGFBI, CPT1C, RAB20, AKR1B1, EFTUD2, RBL2, TFPI, TOR3A, BAX, HDGF, IL7,
BTN3A2, HOOK2, CTSO, BST2, MCM7, DDX60L, PLCD4, MCM5, HHIPL2, WWOX, GGNBP2, SF3B3, TMEM192, SRI, KRIT1, RGS2, PAXBP1, RNASE3, DCLK2, CCDC12, CTNNA1, PCBP4, FDX2, FUZ, CZIB,
ACADVL, HSPB1, TIMCC, SMYD5, AK5, GGT5, CCN4, TRMU, PHTF1, SNRPA, PBLD, RPL18A, SECTM1, IFNGR2, CC2D2A, PPM1M, PRMT2, PTGFRN, HSBP1L1, CLSTN2, GPANK1, TRMT2B, DDX5, MAT2A, PARP10,
SOX11, GFRA1, TFAP4, PTN, PDE4B, TMEM11, ZNF618, NMT1, PM20D1, FOXM1, S100A13, GRWD1, TIA1, ACAD9, LOXL3, HOXD10, TMEM100, UBR5, MAGEF1, TNFRSF14, ZFP28, TACC1, DDRGK1, NNT, RCCD1,
BCL11B, UBQLN4, COQ4, GNPDA1, CIRSR, SYNDIG1, RXRB, MYD88, RBFOX2, PCDHGA6, DHRS11, SDCBP2, STEAP2, PHYKPL, IGFBP4, DUSP4, CES2, FBLN7, GET3, ZKSCAN7, LPXN, TUBGCP3, SLC2A10, MRM1, KDELR1,
MRM3, BATF2, EYA1, ADD1, DCAF5, OSR1, MIURF, PDGFD, TMEM208, OR6C74, ACLY, MLLT11, LPAR1, SRC, ZNF502, GYPC, TYW3, SLC7A11, ACSF3, LZTS2, DRC9, LTK, CPZ, PSME3, CSDE1,
HEXIM2, HNRNPR, FLOT1, UTP4, DHODH, TXNRD2, PXDC1, NEK6, PI4KB, PSD3, TMEM132B, NASP, CIRBP, SH3GL1, SRSF2, PCDH18, ARRDC2, AAR2, ZNF730, F2RL2, GCLM, CDC25B, TMCO4, ITPA, VANGL1,
HNRNPM, NFE2L2, SLIT2, MX1, CNRIP1, ADNP, UBTF, FSTL1, SOAT2, ADI1, LURAP1L, MRPL54, FRY, ERAL1, MCPH1, CCAR2, HSD17B2, ALAD, FRMD4B, AP3S2, ZNF132, PLPP7, TFAP2A, BIN3, HLCS,
EIF3D, GIMAP2, PIGU, ACKR3, TLCD3A, PARP12, TARBP2, DPH2, FBN2, TMUB2, NR1H2, RNF220, GATD3, NEDD4, UBE2C, ENG, TMTC1, UBE2L6, YBX3, PLAAT4, FNTA, MAP3K20, GPSM3, STAT5B, CA9,
MMAB, HMGB2, CROT, DHX8, HYI, WARS2, EXTL3, PRC1, TCF25, ZNF738, ZSCAN25, GBP2, ZNF398, NOB1, ZNF3, IFI35, HUNK, SOCS3, PSMB2, RFXANK, MTA2, MPPED2, TYMS, HR, CALHM5,
DDR2, C1RL, DONSON, EBF1, NUPR1, GJA1, NQO1, WIPI1, PCDHB14, ATF4, MRPS7, USP22, NDUFA6, GSTK1, CDC45, GAPDH, DTX3L, MRPL46, LDLRAD4, ARHGEF25, PMF1-BGLAP, FAM219B, PLPP5, U2AF1, IL15RA,
AMPD2, C14orf93, NAGLU, GATAD1, CA12, NADK, CXXC5, SLC2A1, HEATR3, MARVELD1, TNFRSF1A, HDHD5, HEATR6, SAMD9L, RIPK1, NELFCD, SMIM3, TMT1A, SELENOH, BAMBI, PREX2, GBE1, NT5C, APOBEC3B, GNAS,
ATXN10, LARS2, SOX1, KCTD15, RTP4, SP3, PBDC1, PIEZO2, CDPF1, ALG3, IDH3B, PXK, ARNT2, FLT3LG, BDH1, DDX39B, COG4, IFRD1, SALL1, R3HCC1, DCAF7, SRGN, UTS2B, PITX1, P3H1,
C1QTNF6, NRIP1, NME6, LIMCH1, PSKH1, PCOLCE, PFKFB3, BCL2L13, FKBP9, TRIM14, AMPD3, CYP4F11, ZIK1, OLFM1, C8orf58, MMP14, CDC42EP3, BCAT1, PTPN9, ELF2, PARP3, TLR4, HNRNPDL, SMURF2, TEF,
IFIT3, FAHD2A, IDH3G, AP1S1, MRGBP, ADGRG2, SRSF4, FAN1, CFH, ZNF250, RBM39, THAP7, ADAMTS9, ACSF2, FOXA1, SHISAL1, DDX20, METTL4, STMN3, URGCP, HARS1, RRP7A, TUSC1, PBX1, AURKAIP1,
AIFM2, C20orf96, MMP12, HNRNPH1, DCP1A, DCTN6, ZNF689, CCDC51, RNF170, SNCAIP, MAP3K12, LRIG3, TMEM106A, SEMA5A, TSSC4, CCDC102A, PES1, NDUFA9, TK2, SETDB1, AP2M1, PCGF3, SPIN2B, TMED1, IRF9,
CXCL12, KRT81, OSBPL1A, FAM13A, ZKSCAN8, ANKRD44, PSRC1, CDK6, SPSB2, TXNDC15, CNN3, MOV10L1, RBCK1, STX10, MED10, UGT1A9, RCC1, NSMAF, B4GALT5, SPATC1L, SLC25A24, COMT, MAK16, SEMA6D, MRPL45,
PTPRM, SLC9A8, SESTD1, ARFRP1, TUBA1B, CDH6, METTL17, CNOT9, DCP1B, CCDC102B, HNRNPL, MATN2, BNIP1, CYREN, FAM20C, ARPC1B, CDC42SE1, DOK4, UBXN6, APOBEC3G, RAD54L, LAMB4, TBC1D4, GLB1, CDH13,
BRD7, TRIM16, EIF4H, PIGW, FBN1, CYBRD1, ZBTB12, TIMM44, HGSNAT, CENPL, ITGBL1, SLCO2B1, CD1D, MTAP, MECOM, PEF1, POLA1, RWDD2B, PARP9, TGFB1I1, SRPX, FBXO32, ARSD, EYA4, ALDH3B1,
PCDHB10, KCNMA1, ADAM9, ACVRL1, OBSL1, OPN3, PYM1, NCAPH2, CHMP4B, TMEM80, CSMD2, GCAT, ARHGAP28, PKM, PPIF, NFKB1, L3MBTL2, TNFRSF10B, UBE2E3, TCF7L2, PALLD, APOL6, DGLUCY, APOBEC3D, ALG14,
SLC1A3, PHETA2, DCTD, LIMK2, FAM32A, LRRC41, MUSK, ZNF789, SNTB1, RFX5, NREP, ZEB1, RCC2, SPIDR, C15orf40, BCAR3, WDR5, GPR55, COQ8B, LANCL2, DMAC1, SEPTIN5, SYNGAP1, CFDP1, TP53,
ZBTB1, UGDH, DNAJC7, ST6GALNAC6, PSMB8, TAPBPL, SPARC, PCBP1, CYTH2, TBX3, IRF2, FASTK, NR1H3, NIBAN1, UBAP2L, PTOV1, ECSIT, UBE2L3, VEGFA, EVC2, PNKD, TRIB3, FANCD2, EMG1, DAAM2,
HMBS, RUNDC1, SLC15A3, HSPA9, PRR3, ZFX, PDCD7, IRAG1, PCDHGA9, TCEANC2, SRR, BCL3, CD2BP2, SLC25A15, BEX2, GABARAPL1, DIS3L, TRIM65, CARD8, DNAJC11, ZC3H11A, CRPPA, ORAI3, ANTXR1, CNPY2,
TSC22D3, CRTAP, FGF13, PJA1, FXN, AKT1S1, TCAF1, HAUS8, FDPS, RAB34, DAB2, IFI16, MSL1, ALDH2, GATB, FMC1-LUC7L2, ADAM12, CPSF7, RABL2B, SEC24D, PLSCR4, KYNU, CDKN1B, PLAT, BACE2,
CPNE1, KIF20A, CDC42EP4, AKAP8, SPOCK1, HSPH1, STX4, PYROXD2, ELP6, PLEKHO1, CCDC149, AXL, DOCK10, BLVRB, DRAM1, MRPS18B, GPX1, EPSTI1, ZFY, GPR183, EVA1A, DDHD2, ZNF300, G6PC3, AGPAT3,
NUP50, WDR46, GPR161, HLA-DPA1, TLE4, MVP, DNAH5, ZNF671, IGFBP5, PLEKHS1, RAB8A, MRTO4, STAT6, SRD5A1, CDKN2B, MOB3C, ATXN7L2, HLA-DRB5, SMAD9, SLC3A2, SEPHS1, FBLIM1, DDIT4, ADAMTS1, GOT2,
SPART, RBM48, SCO1, MYLK, EIF3G, PRMT1, DNTTIP1, HECW1, UBQLN2, SLC38A7, PEAK3, SERPINB8, COG8, PHGDH, NINJ1, COLEC12, ST20-MTHFS, FN1, NXT1, ARSG, ARHGAP9, CTSB, CD44, ECPAS, SKA3,
SELENBP1, TALDO1, PDE5A, TUBA1C, VAMP5, BDKRB2, NUBP2, PLEKHA2, EPHX1, KLHDC8B, GPR108, ZFAND2A, SETMAR, IFRD2, HLA-DRB1, TMEM37, ANKRD29, IRF3, DPYSL2, CD300H, WDR6, DNAJA3, NRSN2, ANXA1, NOP53,
PDS5B, MTMR3, FKBP11, DELE1, IGFBP6, KXD1, ITGA8, PIR, SLC2A3, PFAS, USP5, IL20RB, TWIST2, HMGXB4, GSDME, HSCB, USP46, TAX1BP3, PAX3, CARS2, PIGT, BEX3, LYPD6B, DKK3, JPH2,
PMM2, MLKL, ALYREF, CDCA3, P3H3, HRNR, FOXF1, SLPI, CNPPD1, ARHGEF1, HLA-DRB3, EFEMP2, SH3TC2, CTDSPL, EDIL3, KCNE4, PISD, MDFIC, KCTD12, SENP3, HNRNPAB, CSF1, TTC8, SAMD9, RAD23A,
VPS52, PYCARD, SLC6A6, PSMB9, AUP1, NDRG1, LAPTM5, TIGD2, SCRN2, LOXL1, STC1, EHBP1, ABCB6, IVD, AKR1C3, RFTN1, NOL3, BRD1, ERCC1, CIART, CD33, RBM23, CMTM8, MTBP, SLC16A9,
ANP32B, ZNF169, TMEM138, ELAC2, SRXN1, BARD1, NRN1, SLC25A37, DDX60, CASP1, LRRC47, COMMD5, BMP1, ITGA4, UST, DPYSL3, LEF1, FNDC3A, SLC9D1, LITAF, NR2F1, CKAP4, B4GALT2, SV2A, MASP1,
WDR82, RASL11A, OSMR, KRABD4, LDB2, SH2D4A, MTUS1, NKIRAS2, STARD13, DHX35, PATZ1, COQ9, SEMA3B, N4BP1, ZNF197, MRPL30, RBMX, TOR1A, KIRREL1, SP9, ZNF549, ERAP2, CLEC11A, FCGR2A, FBXL17,
RANBP1, PTGR1, SPIN3, RBX1, SGCE, PHB2, DUS3L, DTX3, PPP1R14B, INTS9, DDX56, FADS2, SPAG7, ZNF426, ITPKB, ZFP36L1, STX16, ASPSCR1, ALDH1A1, ACACA, PHF23, SZRD1, CENPM, VEGFC, PCDHB16,
STK11IP, UBE2G2, PPP1R15A, SNX1, KDM4A, TOMM40L, OVCA2, DDX28, MBD4, TENT5A, KANSL3, CD99, MRPL9, UQCC1, PLIN2, ETS1, VGLL4, TACR1, CAB39L, LAMTOR1, ETFB, TEAD2, NBR1, RNF150, CDO1,
PLAA, LAMTOR4, RXRA, SMOX, KIT, PSMB10, INKA2, TBC1D20, ARHGAP31, CUL1, NCAPD2, CHRAC1, GPRC5C, EIF2D, COA3, NCOA2, COL12A1, STK16, PRR5L, PTPRK, TFDP1, MKS1, PKNOX1, APOBEC3C, SHISA5,
SETD7, ZFP91, CFI, TXN2, ZNF512, MAFB, IFT74, FOXJ2, FUBP1, GPR162, CTDSP2, SNRPD3, ZNF7, PAICS, NFIX, ARHGAP42, YPEL3, WDR45, ZEB2, CUL4A, CMBL, SMIM19, TMEM109, PCDHB12, TMEM164,
TKT, PSMC3, OAS2, PCBP3, SCRN1, INTS10, SMARCE1, IL1R1, ARHGAP1, EHD2, ELOF1, MLST8, ZNF395, ST3GAL1, TAB1, ZNF655, ADM, DEAF1, TTC17, NSD3, PCBD2, DNAJB12, ARMC9, GABRB3, F3,
P2RX6, GPAT4, DTD1, PSMC5, ERLIN2, PUM3, TSPAN7, MTFP1, COL8A1, PCDHB15, MLXIPL, SMIM10L1, CUL7, RHOBTB1, RDH10, PEX26, SPTLC3, CCDC28B, TSPO, DTYMK, HERC6, FAXDC2, ZFP37, RCN1, USP13,
COPS7A, EIF4ENIF1, SHLD1, TSKU, PSMD7, PLK2, TXNIP, ILF3, DPYD, FOXL2, NECAB3, ATL1, PAQR7, MAB21L1, ZNF747, PEMT, CWC27, STK24, POLR3D, MSRA, CDCA7, HOXD13, CUTA, VPS72, DNPEP,
ELL2, TIMP3, IFI44, RIN2, RGL2, CYP27A1, CASD1, MMP2, BCAT2, HIGD2A, PANK2, CTCF, ZNF470, KPNB1, CPQ, UBA7, ZNF251, SEC14L2, ARPIN-AP3S2, BABAM1, C2CD2, RAB27A, LRCOL1, CLHC1, NAA38,
ARMC6, GTSE1, CARD6, FGF14, ANGPTL2, SHPK, RBM45, STRADA, SUPT20H, ERGIC3, GNL3, FTO, LMNB1, STING1, GNG2, EZH2, TRIM22, RPL19, C16orf54, FKBP7, TOP1MT, SH3KBP1, EPC1, EXOSC8, SLC38A1,
ATOH8, KEAP1, SLC35H1, RABEP2, PITX2, PEX14, PFKM, C1orf21, CPEB2, NUP85, FAM216A, ZMYM3, EXOSC2, HLA-DRA, JADE2, ITFG2, PSMB6, ARHGEF2, RNF135, SULT1A1, MGME1, POLDIP3, ALDH3A2, N4BP2L2, EIF2AK4,
ELSPBP1, SEPTIN4, UTY, HFE, MLC1, PAPSS2, ZCCHC3, HNMT, EWSR1, MSL3, LASP1, ITGAX, PHF5A, COASY, RHOBTB3, SSH2, PDGFRB, FBXL7, MTHFSD, C1orf216, RTL6, CENPN, TUG1, STAP2, IRF1,
C1S, ZNF362, RNF152, C8orf33, SLFN5, ANXA6, LTBR, CP, APOBEC3F, CAPN2, ATP9A, METTL3, ANGPT1, CXorf38, EPHA4, MBNL3, KLF9, MGST1, KIF26B, PPP2R1A, HLA-DMA, DUSP10, FTSJ3, PAMR1, EEF1AKMT1,
CHMP7, CCDC3, SHFL, TGIF2, SUMO2, HNRNPD, ARFGEF2, TSTD2, RARG, AP5S1, PLAUR, FAM114A1, CADM1, PPP5C, PTPRG, DDO, BDH2, CCDC43, S1PR3, ZBED1, ZNF343, SNX21, NDUFS2, CDK15, FLRT2,
LSM7, ABCC4, TNNC1, SQSTM1, THBS1, SPON2, KAT2A, SMARCD1, LOX, LAMA4, PHF2, TRIM4, BECN1, EIF2B5, DDX3Y, COL6A1, TRUB2, PEA15, MRPL37, SLC35D1, GABRA3, USP21, MED16, RANBP3L, RILPL2,
UQCR10, DSE, ACSM4, NUCKS1, SAMM50, TAPBP, ANXA8L1, NONO, IGFBP3, MPDU1, ZBTB4, TMEM140, IL2RB, ZNF76, AARS1, NUTF2, WDR4, TMEM258, APOL2, OLFML2B, RBPMS, AP3B2, ALX4, SMARCD2, ST8SIA1,
SEPTIN8, SORBS3, CHKB, RBMS1, GINS2, MSN, RIOX2, BTBD2, CARD16, MACROH2A1, PSMA7, TRPC3, GORASP2, TAF6L, SMARCAL1, DRG2, STK36, SNX5, USP9Y, PLPP4, TIMELESS, IGFBP7, NPTX1, SETD4, TACO1,
DCPS, FTL, PIP4K2B, ATF7IP, PTPRJ, CDK4, VPS25, HLA-A, ACO2, PARVA, SLC14A1, PDLIM2, RFLNB, REEP4, ADAMTS5, TSEN2, SIX1, CNPY4, ZNF480, CMTM3, MAGI1, EEF1AKMT3, WDFY2, ARL16, PDSS1,
LARGE1, MTX1, UBE2Z, RPL13A
